GSE149468 Fasting-2Hrs Mm PerigonadalWAT
Homo sapiens, Enrichr library Diabetes Perturbations GEO 2022

Study: GSE149468
Set type: genes differentially expressed in disease samples or models against controls
Resource: https://appyters.maayanlab.cloud/#/Gene_Expression_T2D_Signatures

Up-regulated or higher (151):
ADAM30, VWA5B1, PMP2, CCR6, CRB1, ANKRD45, SNAP91, DDI2, GRIN3A, AKAP4, LMO3, GPR21, SLC2A5, PCDH11X, ERICH3, BCL6, SMCO1, METTL21C, PNMA1, LY6G6C, TRAT1, SULT1C2, ANKMY1, ERICH4, GALR2,
SLC17A6, GDF15, LRRTM4, UBE2U, DIO2, PPP1R3B, APOBEC4, SLC17A1, EFCAB6, TREML4, CTXN3, FGF5, FOS, SLC26A8, LDHC, ZFP92, GAD2, NANP, RPL10L, CHRDL2, RXFP1, PHYHIP, NRN1L, DAZL, DSCAML1,
SPAG17, MASP1, ANGPTL8, EMILIN3, OTOS, PFKFB3, TLR9, P4HA3, MID1IP1, LDHAL6B, PCDHGB4, DNAH9, NAGS, TEX12, OCSTAMP, SLC9A3, AADAT, MC3R, MEP1A, TEKT3, SLC25A21, CCL28, MYRFL, TDRD6, MAB21L3,
BCAN, CD160, SLC6A18, TET1, FOSB, CLDN6, DACH2, MAEL, NR1I2, TMEM63C, UBQLNL, GAL3ST2, LRRIQ1, ABCC12, FUT9, SLC5A12, OPRD1, INSIG1, MYOT, RPS12, SLC10A1, THSD7B, AK9, LHX5, GPR22,
FOXP3, GPRIN2, PCDHA1, PGR, PCDHA11, PCDHGA11, WNT8B, LRRC26, GRID2IP, CFAP44, PLS1, BHLHE40, PCDHGA10, DNAH11, KCNJ13, LDLR, TULP2, POU3F4, SCN4A, RIBC2, GPRIN1, AMN, PPP1R42, AMER2, ATP8B3,
KCNQ2, AXIN2, HNF4G, CERKL, CFAP69, CHSY3, PRAMEF12, PTPRT, NOXA1, FGF21, TCF24, LRP2BP, TTC21A, THEM5, UNC5CL, PCDHGB6, IGFN1, NUGGC, EOMES, TTLL6, PFN4, TEX26, CD300E, CCKBR, LRRC14B,
CLEC18A

Down-regulated or lower (157):
JPH2, RIMS1, VASH2, SLC28A3, CWH43, GC, KCNN2, TACSTD2, AHSG, LUZP2, SLC14A2, HRG, FGB, AZGP1, RASGEF1C, CYP26A1, POPDC1, OPTC, CASQ1, LRRC4B, GLDC, ACTA2, WNT7B, APOA2, CEACAM3,
SHANK1, SYNDIG1, FABP1, TPBG, PCP4, CRABP2, DSC2, CD52, DUSP5, LTF, CAMKV, ATP10B, PTGS2, ALDH3A1, NACAD, NRN1, CYP7B1, APOA1, ASIC4, LCN8, HOXA11, MYO3B, PIP, CAPN13, ASGR1,
BPIFA1, SMPX, FBXL22, KNG1, PCDHA4, TNNC2, GP1BB, KRT78, SAA2, SGCA, ABCA13, IRX1, GPX6, SH3BGR, FXYD4, GATA3, APOB, GNMT, GLB1L3, HAMP, ANK1, UGT2A1, CCDC184, CRISP1, WIF1,
HOXD13, ACTG2, MBL2, PATL2, TMEM151B, LY6D, ATP2B3, TPM2, SAA4, CDH17, OTOP1, RNF222, CRYGC, F12, P2RX1, KIF5C, CALCB, SHC3, MYBPC1, MYH11, JSRP1, S100A14, PKP1, HOXD11, TRPV6,
TTR, NINJ2, LIPH, APOA5, PLAC8, GAL, ANKRD22, APOH, CSF3, DAB1, ABCB5, KRT5, CKM, SCN10A, UPK2, KLF5, SOST, LSM7, CITED1, PLG, KRTDAP, FETUB, ACTA1, ATOH1, HS3ST4,
SPINK8, DHRS2, ELF5, KRT14, ACSM1, SCAND1, ADGRG7, ANGPTL4, CNN1, TNNI2, MFSD2A, RYR2, PZP, CLDN8, IGFLR1, F2, KCNA6, CPS1, TAGLN, VWA5B2, FSTL5, GDAP1, BHMT, BPIFB3, FOXF2,
CACNA1F, GHRH, POU1F1, ONECUT3, OTP, TCAP, MYCL
